# 6N Cs5Ahi Cs5Alo Nodes GSE124102 1

Organism: Mus musculus
Source: Enrichr library RNAseq Automatic GEO Signatures Mouse
Set type: genes differentially expressed between conditions of a GEO RNA-seq study

Up-regulated or higher (250):
1810009A15Rik, 2300009A05Rik, 3110009E18Rik, Abcb1b, Acot13, Acoxl, Adamts14, Akr1c13, Anapc13, Angptl4, Aqp9, Arln, Atp5pf, Atraid, BC106179, Bcas2, Bcl2, Bcl2a1a, C1qbp, Calhm6, Capn2, Ccdc17, Ccdc73, Ccr2, Cct2,
Cd72, Cdca7l, Cdkal1, Cep15, Cep63, Chchd1, Chlsn, Clec2d, Clybl, Cmc1, Commd3, Cox5b-ps, Cox7c, Ctps1, Cutc, Dapl1, Dhps, Dnaaf4, Dnajc25, Drc1, Dusp12, Dyrk4, Eapp, Edem2, Eif4a2,
Eomes, Erdr1x, Erich1, Etfbkmt, Exoc1, Exosc3, Exosc8, Fbl, Garin3, Gimap6, Gimap7, Glud1, Gm10036, Gm10076, Gm10268, Gm10709, Gm11836, Gm12026, Gm12912, Gm12950, Gm13294, Gm14046, Gm14834, Gm15013, Gm15032,
Gm15131, Gm15727, Gm20518, Gm3468, Gm44162, Gm4925, Gm4953, Gm4986, Gm5305, Gm5786, Gm6136, Gm6189, Gm6394, Gm6745, Gm7123, Gm7334, Gm7363, Gm7611, Gm8276, Gm9294, Gpn1, Gpr183, Gtf2h5, Guk1, H3f3c,
Hint2, Hmgb1-ps8, Hmgb2, Hmgn2, Hspbp1, Il18r1, Il18rap, Immp1l, Itgb3, Kif7, Klhl5, Klra13-ps, Klra3, Klra8, Lancl3, Letm2, Lgals1, Lilrb4a, Lrrc51, Lst1, Mboat4, Mcoln2, Memo1, Mgst2, Micos10,
Mix23, Mpc1, Mrm2, Mrps14, Mrto4, Ms4a4b, Ms4a4c, Msto1, Mterf2, Mtln, Mtrr, Ndufb2, Ndufc1, Ngly1, Nit2, Nlrp1b, Nmrk1, Nod1, Nop14, Tec, Nup43, Oard1, Odc1, Ogg1, Osm,
Pam16l, Pcgf1, Pfdn5, Pin4, Plac8, Poli, Polr3e, Ppie, Ppm1m, Prmt3, Prmt6, Psenen-ps, Pycr3, Rad51ap1, Rbis, Rbm8a, Rcn2, Rexo2, Rhbdd1, Rmnd1, Rnaset2a, Rnf7, Rpa3, Rpl14-ps1, Rpl19-ps4,
Rpl19-ps9, Rpl23, Rpl23a-ps5, Rpl31-ps10, Rpl32, Rpl37a, Rpl37rt, Rpl39, Rpl41, Rpl7-ps8, Rpl7-ps9, Rpp38, Rps11, Rps13-ps4, Rps17, Rps6-ps3, Rps7, Rraga, S100a10, Samd3, Scart1, Sdhaf4, Selenbp1, Selenos, Slc28a2b,
Slc37a4, Smim19, Smpdl3a, Snrnp35, Snx5, Srsf5, St3gal6, St7, Stat5a, Stx4a, Surf1, Sv2c, Teddm3, Tlr1, Tmed3, Tmem126a, Tmem154, Tmx2, Tnfsf8, Tom1l1, Tomm7, Tprg1l, Tpt1-ps1, Tpt1-ps3, Tradd,
Trappc2l, Trav14d-1, Trav14n-1, Trav3d-3, Trav3n-3, Trav6d-5, Trgv4, Triap1, Trim59, Tsr3, Txndc12, Tzmp1, Uqcc6, Usp28, Vcpkmt, Vps29, Vps41, Xlr4b, Zfp386, Zfp58, Zfp647, Zfp688, Zfp696, Zfp979, Zrsr2-ps1

Down-regulated or lower (250):
Sh3bgrl2, Brk1, Hoxa5, Mfhas1, Gm9821, Ston1, Arhgap19, Ern1, Capn5, Nr6a1, Art2b, Atp9a, Rhox8, Fam229b, Tmem176b, A330044P14RIK, Mlxip, Irf4, Siglech, Uchl4, Zdhhc14, Tlcd5, Tspan9, Calcoco1, Adcy6,
Slc35d1, Prex1, 4930512M02Rik, Zfp831, Gm15812, Gm11793, Lamc1, Rpl13-ps3, Polr2a, Frmd4a, Cbx6, Klf4, Dnajc1, Bmp2k, Dlx6, Ski, Timp2, Smagp, Vav2, GM10038, Mss51, Eif4e3, Txnip, Frmd6, Nr4a1,
Slc9a1, Atf7, Mast2, Gm28825, Haspin, Gfra2, Tubb4a, Dnmt3a, Ehmt1, Rab11fip1, Naalad2, Sass6, Helz, Map6d1, Tmem86b, Cplx2, Csk, Pak1, Pax6, Zfp799, Atxn2, Ankrd52, Myo10, Clic4, Stxbp1,
Ube2v1, Samtor, Dusp2, Msi2, Cbl, Ylpm1, Litaf, Nsd1, Nrp1, Aff1, Colec12, H2-Aa, Fmnl3, Marcksl1, Atp11a, Tsc22d3, Actg-ps1, Arhgap31, Wnk1, Scai, Samm50, Elk1, Cotl1, Spns3, Ccr8,
Zfp36l2, Tanc2, Slc6a6, Spag1, Rasd2, Zbtb18, Ccr9, Rab43, Nfat5, Cpd, Psg25, Hivep3, Zhx3, Cd3e, Cxcr4, Pmepa1, Spred2, Cbfa2t3, Gal3st2b, Tnnt2, Tnfrsf11a, Cplane1, Tiam1, Tspan2, Trrap,
Ednrb, Tbc1d20, Sec14l1, Vpreb3, Gm57858, Ano6, Mxd1, Ptms, Ptprcap, Sdc3, Gm5316, Ash1l, Kmt2d, Tnrc6b, Gabarap, GM21833, Cdh1, Gm14226, Spry4, Pogz, Usp6nl, Arhgap30, Idh1, Tbc1d13, Gm8113,
Sypl1, Gm17131, Trak1, Slc7a11, Rc3h1, Ikzf2, Znrf1, Ap3s2, Ino80d, Zfp710, Plin2, Degs2, Morf4l2, Nr4a3, Lpp, Inpp4a, Wasf3, Uggt2, Hectd4, Zbtb20, Brd4, Sfmbt1, Itgae, Ntrk3, Cat,
Casp7, Slc31a1, Smad7, Parp4, Fam168a, Cd300lg, Frrs1l, Smurf2, Gm20656, Acad12, Amer1, Lman2l, Map4, Ssh1, Opa3, Marcks, Atp2b4, Tmtc2, Gm43540, Ppp6r1, Ppfibp1, Tmie, RP23-154H18.2, Zfyve1, Tuba1a,
Glrb, Afap1, Sox4, Gm15280, Ssh2, Ubb-ps, Gm18342, Polb, RP24-560O24.2, Arhgap6, Myof, Slco4a1, Sparc, Cd9, Gm12715, Frs2, Gsg1l, Coro2b, Pom121, Bcl9, Castor2, Kmt2a, Spag9, Gm14434, Ddit4,
Foxk2, Slc6a18, Gab2, Dmxl2, Midn, Gm11539, Ubn2, Rtl5, Ccnjl, Gm43498, Igsf11, Art2a, Gm26587, Sipa1l3, Ttc12, L1cam, RP23-221P20.2, Spsb1, Ago2, Egr1, Hivep2, Spred1, Ceacam3, Gcnt1, Vps33a

Study: GSE124102
